CHEK1 (DataSet_03_053)
Homo sapiens, KnockTF

Method: differential expression after knockdown or knockout of a transcription factor or cofactor; direction is not given

Most changed genes, in the source's order (500):
FAS, AGR3, CMPK2, GADD45A, NCKAP5, PSENEN, ZNF468, ASCL1, NELL2, APOD, EGR2, GPR87, SACS, ID1, PRRG1, KCNE4, CLIC3, SCG2, IFIT1, HERC5, RAI14, MAP4K3, IFIT3, IFI6, CRISPLD1,
CPLX1, TFF3, MLLT11, RPS6KC1, KLK6, SNORA72, NFKBIZ, PIGW, CDKN1A, RGS2, DDX60, BAX, TUBB2A, AGL, SPAG1, IFI44L, ZNF750, RBMXL1, ARHGEF3, TMEM160, COXFA4L3, ABCB10, PCDHB16, FZD7, NME3,
TP53I3, GABBR2, TMEM123, SHISA2, OTUD6B, GHR, BSG, CCNG1, PPP4C, LAMC1, IGF1R, PARP9, CXCR4, HES4, ARMCX2, PKD2, SESN1, KLF4, SCUBE2, FHL1, CHUK, RLF, RIT1, FGF13, NAP1L2,
GNE, LAMB1, SLK, POLR1G, FREM2, MALAT1, ISOC2, TIGAR, HSPA4L, SGSM2, FOXA1, AKR1C3, IKBIP, KLHDC3, ACSL1, ZNF623, TNFRSF21, ANKRD36B, UBE2S, RRP15, REV3L, SERTAD3, ARL15, EAF1, PSMC3,
MANSC1, GPR137C, NFE2L3, ZNF136, RPS6KA3, CD320, ARPC4, BANF1, CALCR, CD14, GEMIN5, CTSD, STT3A, SPATA18, SHPRH, RNF19B, BTBD3, TMEM68, CHAC2, NDP, SLC39A7, EVL, ASAP2, GBP3, IFIT5,
PPIB, ZNF280C, ELAPOR1, ENC1, PM20D2, MAN1A1, KIF22, FSIP1, ALKBH6, PLEKHH1, CDCA7L, TMEM87B, AP1S1, AIRIM, CUEDC1, DDX11, AP2S1, TRIM59, BRD2, TTC7B, TPRA1, DISP2, RORC, CFL2, WNT2B,
BST2, PROCR, SYBU, GNB2, MVD, PPM1B, CBLL1, ZNF260, WASHC4, CDC37, SLC25A43, REEP3, GPX4, FOXI1, PRDX5, TAF1D, ANXA3, CENPM, SERHL2, PRSS16, GCLM, SCIN, ATXN7L3B, FAIM, LIF,
USP18, PKD1P1, B9D2, FKBP2, DNASE1L2, RFX7, SLC41A2, PHGDH, UBE2M, HOMER1, RNF11, PRMT3, UBLCP1, NALF2, SPATA31G1, CYFIP2, DPM2, PTGR2, SERPINA3, STBD1, SOCS6, MISO1, TAP1, ZNF329, CLPTM1,
PPID, LDHC, HDX, CDK8, DDX60L, PLEC, RNF149, RHOBTB1, TM7SF2, WIPI1, MBIP, EML1, FNBP1L, TRIM16, SOX2, TCF24, MANEAL, KIF14, CDKN2AIP, KBTBD7, DRAM1, PUS7, GPR158, QTRT1, TMEM9,
TMEM69, MALT1, FICD, SET, SLC25A32, TMEM170B, MRPL19, RLIM, ZNF624, LBR, FRAT1, C4orf46, LAMP3, ASPSCR1, STARD3, ZMYM1, SELENBP1, ZNF708, SETBP1, HYMAI, PSMB9, CAB39L, TMOD2, RNF25, MAD2L2,
BATF2, HAGHL, CDC45, MRPL54, PPIL4, GNG10, MGMT, KLF10, ERC2, APPL2, THOC6, AEN, PPP1R15B, FABP5, RP2, PPIP5K2, DHPS, ACADM, EIF5A, BCL7C, TRUB2, NPY5R, SMAD1, EPHA7, NAGK,
SULF1, SCAND1, MOCS3, ATP2C1, LYSMD2, MCC, P2RX5, EIF4EBP1, PHLPP2, PANK3, SELENOM, FAR1, CORO1A, CDT1, ANP32E, ATP7B, ACOT7, BCAS1, ERI3, EFR3A, ELP2, SGO2, FSD1, MCAT, PIH1D1,
HPDL, IFIT2, MAT2A, JMY, DIO1, RANBP2, ADCK5, IGFBP3, EEF1A2, GPAA1, TFF1, ITGAV, ARL5B, TMEM106C, ETFRF1, ELOVL4, KBTBD6, RPAP3, PPM1E, OSTM1, CLDN3, IER3, RBMS1, KLK11, DTX3L,
GPAT3, U2AF1L4, TGIF2, TP53INP2, TET1, P3H4, TPTE, PMS2P2, EOLA2, PTHLH, CRIP2, SEPTIN1, ZBTB24, SENP6, FAM110C, PRMT7, CDK10, RABAC1, ANTKMT, ANXA1, PFKL, SLC35F2, LNPK, ZNF30, FRK,
ARRDC3, INTS6L, CREB3L4, RRAGD, RPS27L, NHLH1, HS2ST1, PARP12, RPL39L, DCXR, GTF2H2B, UBN1, AGPAT2, IMPACT, FAM8A1, ZNF738, RAB33B, CCNYL1, TRAPPC6A, DOCK10, GSC, ZHX1, PPP2R1A, ENPEP, NR1D2,
SNRNP40, C12orf75, BNIP2, KDM2B, IGSF5, TXNIP, ATRX, YES1, NECTIN4, TK1, ENTPD1, RHPN1, ACVR1, PIBF1, GET1, TTTY13, NKAP, IGDCC4, PGS1, RRS1, RPS19BP1, AKR7A2, MCM5, DBR1, ZNHIT1,
TNFRSF12A, PMP22, PPP1CA, SASH1, PRPF6, TAGLN3, POLR3F, MRPL28, TFPT, SERAC1, RBM34, FUS, WWC2, LENG1, YAP1, FHL2, HEATR5A, GMCL1, WASF3, TMED1, BAD, MID1IP1, NT5C, RBM3, NMI,
ELK3, TMEM141, OPTN, SGMS1, MFSD6, CDK5RAP3, ZNF616, SIX6, RBBP5, FBXO22, CCDC106, BIK, FUZ, LRRC45, VGF, TRANK1, SFT2D2, MTM1, UTP15, SLC6A14, FGL1, PIK3C2B, SLC68A1, VLDLR, LCOR,
HPS3, USP11, LOC100190986, NDFIP1, ZNF23, GNAI2, C6orf62, MAP7D1, ANO9, TEAD3, LOC646214, UPP1, EGLN3, HSPB9, MX2, PRKX, PPP1R13L, STARD10, MARK2, TP53I13, NOC2L, NKRF, HABP2, ANKRD33B, ARL6IP4,
ERLIN2, SNX14, PLEKHN1, KLHL7, SAMD9, C1D, PANK1, CHRM4, EXOC8, RAB39B, NSF, MICALL1, PSMD13, FMR1, FGF12, E2F5, CCNL2, STT3B, TBL1X, MUCL1, EIF4G1, DNAJC17, PLS1, SERP1, KLHDC7B
